# Tucidinostat_NCI-H460

Organism: Homo sapiens
Source: Harmonizome dataset Tahoe Therapeutics Tahoe 100M Perturbation Atlas
Set type: drug perturbation
Association: gene-drug perturbation associations by differential expression of gene following drug perturbation
Measurement: gene expression by RNA-seq

Tucidinostat perturbation in NCI-H460 cell line (Tahoe Therapeutics)

Increased expression (100):
- PM20D1 (peptidase M20 domain containing 1)
- CD55 (CD55 molecule (Cromer blood group))
- SPOCK1 (SPARC (osteonectin), cwcv and kazal like domains proteoglycan 1)
- SMOC1 (SPARC related modular calcium binding 1)
- DPP10 (dipeptidyl peptidase like 10)
- INTS6 (integrator complex subunit 6)
- SH3KBP1 (SH3 domain containing kinase binding protein 1)
- ZSWIM6 (zinc finger SWIM-type containing 6)
- PDE4D (phosphodiesterase 4D)
- P3H2 (prolyl 3-hydroxylase 2)
- LSAMP (limbic system associated membrane protein)
- PDE3A (phosphodiesterase 3A)
- PDLIM5 (PDZ and LIM domain 5)
- DOCK5 (dedicator of cytokinesis 5)
- LINGO2 (leucine rich repeat and Ig domain containing 2)
- NR4A1 (nuclear receptor subfamily 4 group A member 1)
- PRELID2 (PRELI domain containing 2)
- HERC4 (HECT and RLD domain containing E3 ubiquitin protein ligase 4)
- VCL (vinculin)
- HSP90AA1 (heat shock protein 90 alpha family class A member 1)
- AGTPBP1 (ATP/GTP binding carboxypeptidase 1)
- SMAD2 (SMAD family member 2)
- FMNL2 (formin like 2)
- AUTS2 (activator of transcription and developmental regulator AUTS2)
- EGR1 (early growth response 1)
- FNDC3A (fibronectin type III domain containing 3A)
- SDK1 (sidekick cell adhesion molecule 1)
- PLEKHA5 (pleckstrin homology domain containing A5)
- PRKN (parkin RBR E3 ubiquitin protein ligase)
- COL5A2 (collagen type V alpha 2 chain)
- NCOR2 (nuclear receptor corepressor 2)
- CTIF (cap binding complex dependent translation initiation factor)
- ITPK1 (inositol-tetrakisphosphate 1-kinase)
- DST (dystonin)
- OGDH (oxoglutarate dehydrogenase)
- IMMP2L (inner mitochondrial membrane peptidase subunit 2)
- ADARB2 (adenosine deaminase RNA specific B2 (inactive))
- TBC1D8 (TBC1 domain family member 8)
- GRB10 (growth factor receptor bound protein 10)
- NRXN3 (neurexin 3)
- ATXN1 (ataxin 1)
- GPC6 (glypican 6)
- MACROD2 (mono-ADP ribosylhydrolase 2)
- BMP6 (bone morphogenetic protein 6)
- PHLDB2 (pleckstrin homology like domain family B member 2)
- AEBP2 (AE binding protein 2)
- UNC5D (unc-5 netrin receptor D)
- PCNX2 (pecanex 2)
- NALF1 (NALCN channel auxiliary factor 1)
- FBXL7 (F-box and leucine rich repeat protein 7)
- IER3 (immediate early response 3)
- CYP1B1 (cytochrome P450 family 1 subfamily B member 1)
- ATP1B3 (ATPase Na+/K+ transporting subunit beta 3)
- CHRM3 (cholinergic receptor muscarinic 3)
- SVIL (supervillin)
- DNAH14 (dynein axonemal heavy chain 14)
- GLCCI1 (glucocorticoid induced 1)
- DNER (delta/notch like EGF repeat containing)
- HDAC9 (histone deacetylase 9)
- EPHA4 (EPH receptor A4)
- ARIH1 (ariadne RBR E3 ubiquitin protein ligase 1)
- CADM2 (cell adhesion molecule 2)
- PHLDA1 (pleckstrin homology like domain family A member 1)
- WWOX (WW domain containing oxidoreductase)
- SYT1 (synaptotagmin 1)
- AKAP13 (A-kinase anchoring protein 13)
- SLC38A2 (solute carrier family 38 member 2)
- RPL9 (ribosomal protein L9)
- AKAP12 (A-kinase anchoring protein 12)
- EXT1 (exostosin glycosyltransferase 1)
- LGALS12 (galectin 12)
- SLC35F3 (solute carrier family 35 member F3)
- DOCK4 (dedicator of cytokinesis 4)
- PRKCA (protein kinase C alpha)
- CNTN1 (contactin 1)
- RAD51B (RAD51 paralog B)
- NBEA (neurobeachin)
- PRKG1 (protein kinase cGMP-dependent 1)
- FAM168A (family with sequence similarity 168 member A)
- ANGPTL4 (angiopoietin like 4)
- SNCA (synuclein alpha)
- RBFOX1 (RNA binding fox-1 homolog 1)
- POTEF (POTE ankyrin domain family member F)
- ADGRV1 (adhesion G protein-coupled receptor V1)
- AFF3 (ALF transcription elongation factor 3)
- RAB31 (RAB31, member RAS oncogene family)
- SOX9 (SRY-box transcription factor 9)
- PTPRM (protein tyrosine phosphatase receptor type M)
- B4GALT1 (beta-1,4-galactosyltransferase 1)
- TANC2 (tetratricopeptide repeat, ankyrin repeat and coiled-coil containing 2)
- ZBTB20 (zinc finger and BTB domain containing 20)
- CDK14 (cyclin dependent kinase 14)
- BBS9 (Bardet-Biedl syndrome 9)
- CUX1 (cut like homeobox 1)
- SCN9A (sodium voltage-gated channel alpha subunit 9)
- MYO1E (myosin IE)
- CITED2 (Cbp/p300 interacting transactivator with ED-rich tail 2)
- FRMD5 (FERM domain containing 5)
- MCL1 (MCL1 apoptosis regulator, BCL2 family member)
- OXSR1 (oxidative stress responsive kinase 1)

Decreased expression (100):
- NAMPT (nicotinamide phosphoribosyltransferase)
- HSP90B1 (heat shock protein 90 beta family member 1)
- EFNA5 (ephrin A5)
- TXNRD1 (thioredoxin reductase 1)
- CDH11 (cadherin 11)
- ASPH (aspartate beta-hydroxylase)
- TFPI2 (tissue factor pathway inhibitor 2)
- HSPA5 (heat shock protein family A (Hsp70) member 5)
- FN1 (fibronectin 1)
- GAPDH (glyceraldehyde-3-phosphate dehydrogenase)
- TM4SF1 (transmembrane 4 L six family member 1)
- CANX (calnexin)
- CXCL8 (C-X-C motif chemokine ligand 8)
- MDM2 (MDM2 proto-oncogene)
- PTMA (prothymosin alpha)
- PGK1 (phosphoglycerate kinase 1)
- HSP90AB1 (heat shock protein 90 alpha family class B member 1)
- PRRC2C (proline rich coiled-coil 2C)
- HNRNPU (heterogeneous nuclear ribonucleoprotein U)
- GRAMD1B (GRAM domain containing 1B)
- HSPD1 (heat shock protein family D (Hsp60) member 1)
- LAMC1 (laminin subunit gamma 1)
- NPM1 (nucleophosmin 1)
- RTN4 (reticulon 4)
- LIMCH1 (LIM and calponin homology domains 1)
- BZW1 (basic leucine zipper and W2 domains 1)
- ADAMTS6 (ADAM metallopeptidase with thrombospondin type 1 motif 6)
- ZC3HAV1 (zinc finger CCCH-type containing, antiviral 1)
- GOLGA4 (golgin A4)
- EIF1 (eukaryotic translation initiation factor 1)
- OGA (O-GlcNAcase)
- ITGB1 (integrin subunit beta 1)
- NEK7 (NIMA related kinase 7)
- TNPO1 (transportin 1)
- TRIO (trio Rho guanine nucleotide exchange factor)
- PJA2 (praja ring finger ubiquitin ligase 2)
- FTL (ferritin light chain)
- MATR3 (matrin 3)
- ELL2 (elongation factor for RNA polymerase II 2)
- MFF (mitochondrial fission factor)
- SMYD3 (SET and MYND domain containing 3)
- SPAG9 (sperm associated antigen 9)
- EIF3A (eukaryotic translation initiation factor 3 subunit A)
- RBM39 (RNA binding motif protein 39)
- SLC7A11 (solute carrier family 7 member 11)
- RPL12 (ribosomal protein L12)
- PABPC1 (poly(A) binding protein cytoplasmic 1)
- EPB41L3 (erythrocyte membrane protein band 4.1 like 3)
- PDIA3 (protein disulfide isomerase family A member 3)
- MYOF (myoferlin)
- VIM (vimentin)
- TMX4 (thioredoxin related transmembrane protein 4)
- PTPN12 (protein tyrosine phosphatase non-receptor type 12)
- CSGALNACT1 (chondroitin sulfate N-acetylgalactosaminyltransferase 1)
- TAF1D (TATA-box binding protein associated factor, RNA polymerase I subunit D)
- NAP1L1 (nucleosome assembly protein 1 like 1)
- DDX3Y (DEAD-box helicase 3 Y-linked)
- LDHA (lactate dehydrogenase A)
- CTSL (cathepsin L)
- NUCKS1 (nuclear casein kinase and cyclin dependent kinase substrate 1)
- NUFIP2 (nuclear FMR1 interacting protein 2)
- PYGL (glycogen phosphorylase L)
- TPR (translocated promoter region, nuclear basket protein)
- EIF4A1 (eukaryotic translation initiation factor 4A1)
- ANXA1 (annexin A1)
- RPS2 (ribosomal protein S2)
- PTGR1 (prostaglandin reductase 1)
- USP9X (ubiquitin specific peptidase 9 X-linked)
- MT2A (metallothionein 2A)
- CTSC (cathepsin C)
- HSPA8 (heat shock protein family A (Hsp70) member 8)
- P4HA1 (prolyl 4-hydroxylase subunit alpha 1)
- SRGN (serglycin)
- TMSB10 (thymosin beta 10)
- ASH1L (ASH1 like histone lysine methyltransferase)
- SLC2A13 (solute carrier family 2 member 13)
- ERRFI1 (ERBB receptor feedback inhibitor 1)
- CFLAR (CASP8 and FADD like apoptosis regulator)
- HIF1A (hypoxia inducible factor 1 subunit alpha)
- CENPF (centromere protein F)
- CEP350 (centrosomal protein 350)
- NIPBL (NIPBL cohesin loading factor)
- B2M (beta-2-microglobulin)
- S100A6 (S100 calcium binding protein A6)
- MKI67 (marker of proliferation Ki-67)
- RPS6 (ribosomal protein S6)
- RAB10 (RAB10, member RAS oncogene family)
- ITPRID2 (ITPR interacting domain containing 2)
- RGS2 (regulator of G protein signaling 2)
- TGFBI (transforming growth factor beta induced)
- SPTBN1 (spectrin beta, non-erythrocytic 1)
- AGFG1 (ArfGAP with FG repeats 1)
- HNRNPA2B1 (heterogeneous nuclear ribonucleoprotein A2/B1)
- PSD3 (pleckstrin and Sec7 domain containing 3)
- PRPF40A (pre-mRNA processing factor 40A)
- NCOR1 (nuclear receptor corepressor 1)
- ARID4B (AT-rich interaction domain 4B)
- HDLBP (high density lipoprotein binding protein)
- AKR1C1 (aldo-keto reductase family 1 member C1)
- BTAF1 (B-TFIID TATA-box binding protein associated factor 1)
